CPC013 HA1E 6H-c3393m50-10.0
Homo sapiens, Enrichr library LINCS L1000 Chem Pert

Set type: genes differentially expressed after treatment with a drug or compound
Resource: https://clue.io/

Up-regulated or higher (107):
- AAK1 (AP2 associated kinase 1)
- ADCY9 (adenylate cyclase 9)
- AFF1 (ALF transcription elongation factor 1)
- AGER (advanced glycosylation end-product specific receptor)
- ALMS1 (ALMS1 centrosome and basal body associated protein)
- APOA1 (apolipoprotein A1)
- ARHGAP19 (Rho GTPase activating protein 19)
- ATOSB (atos homolog B)
- ATP6V1F (ATPase H+ transporting V1 subunit F)
- BDH2 (3-hydroxybutyrate dehydrogenase 2)
- CEP72 (centrosomal protein 72)
- COCH (cochlin)
- COX7C (cytochrome c oxidase subunit 7C)
- CTBP2 (C-terminal binding protein 2)
- CYP1A2 (cytochrome P450 family 1 subfamily A member 2)
- DIMT1 (DIM1 rRNA methyltransferase and ribosome maturation factor)
- DNAAF11 (dynein axonemal assembly factor 11)
- DNTTIP2 (deoxynucleotidyltransferase terminal interacting protein 2)
- DYNC1LI2 (dynein cytoplasmic 1 light intermediate chain 2)
- EHD2 (EH domain containing 2)
- EPAS1 (endothelial PAS domain protein 1)
- EPS15 (epidermal growth factor receptor pathway substrate 15)
- FERMT2 (FERM domain containing kindlin 2)
- FRMPD1 (FERM and PDZ domain containing 1)
- HNRNPA3 (heterogeneous nuclear ribonucleoprotein A3)
- HSPG2 (heparan sulfate proteoglycan 2)
- HUNK (hormonally up-regulated Neu-associated kinase)
- ICAM2 (intercellular adhesion molecule 2)
- IER3IP1 (immediate early response 3 interacting protein 1)
- IFNW1 (interferon omega 1)
- IFT81 (intraflagellar transport 81)
- IGLL1 (immunoglobulin lambda like polypeptide 1)
- IL12A (interleukin 12A)
- IL16 (interleukin 16)
- IL22RA1 (interleukin 22 receptor subunit alpha 1)
- ITGA2B (integrin subunit alpha 2b)
- ITGA8 (integrin subunit alpha 8)
- ITGB1BP2 (integrin subunit beta 1 binding protein 2)
- ITGB3 (integrin subunit beta 3)
- ITGB4 (integrin subunit beta 4)
- ITGBL1 (integrin subunit beta like 1)
- JUN (Jun proto-oncogene, AP-1 transcription factor subunit)
- KCNJ3 (potassium inwardly rectifying channel subfamily J member 3)
- KCNQ2 (potassium voltage-gated channel subfamily Q member 2)
- KLK13 (kallikrein related peptidase 13)
- KRT31 (keratin 31)
- L1CAM (L1 cell adhesion molecule)
- LAMB4 (laminin subunit beta 4)
- LAMP2 (lysosome associated membrane protein 2)
- LDLRAP1 (low density lipoprotein receptor adaptor protein 1)
- LETM1 (leucine zipper and EF-hand containing transmembrane protein 1)
- LILRA6 (leukocyte immunoglobulin like receptor A6)
- LILRB3 (leukocyte immunoglobulin like receptor B3)
- LOXL2 (lysyl oxidase like 2)
- MAPKBP1 (mitogen-activated protein kinase binding protein 1)
- MAPRE3 (microtubule associated protein RP/EB family member 3)
- MFNG (MFNG O-fucosylpeptide 3-beta-N-acetylglucosaminyltransferase)
- MSX1 (msh homeobox 1)
- MTMR8 (myotubularin related protein 8)
- NEU2 (neuraminidase 2)
- NEUROD6 (neuronal differentiation 6)
- NOS2 (nitric oxide synthase 2)
- NOX4 (NADPH oxidase 4)
- NPAS2 (neuronal PAS domain protein 2)
- NPHS1 (NPHS1 adhesion molecule, nephrin)
- NPY (neuropeptide Y)
- NR4A3 (nuclear receptor subfamily 4 group A member 3)
- NUDT7 (nudix hydrolase 7)
- OPRM1 (opioid receptor mu 1)
- PATJ (PATJ crumbs cell polarity complex component)
- PBX1 (PBX homeobox 1)
- PCLAF (PCNA clamp associated factor)
- PMEPA1 (prostate transmembrane protein, androgen induced 1)
- PPFIA1 (PPFI scaffold protein A1)
- PPFIBP2 (PPFIB scaffold protein 2)
- PPIA (peptidylprolyl isomerase A)
- PPP1R7 (protein phosphatase 1 regulatory subunit 7)
- PRAMEF11 (PRAME family member 11)
- PRDM5 (PR/SET domain 5)
- PRR16 (proline rich 16)
- PTPRC (protein tyrosine phosphatase receptor type C)
- RREB1 (ras responsive element binding protein 1)
- SHTN1 (shootin 1)
- SLC26A1 (solute carrier family 26 member 1)
- SYNRG (synergin gamma)
- TAF1D (TATA-box binding protein associated factor, RNA polymerase I subunit D)
- TAF6 (TATA-box binding protein associated factor 6)
- TCF12 (transcription factor 12)
- TCF3 (transcription factor 3)
- TCP11L1 (t-complex 11 like 1)
- TDRD3 (tudor domain containing 3)
- TGFBR2 (transforming growth factor beta receptor 2)
- TMEM62 (transmembrane protein 62)
- TNFAIP8 (TNF alpha induced protein 8)
- TP53AIP1 (tumor protein p53 regulated apoptosis inducing protein 1)
- UBAP2L (ubiquitin associated protein 2 like)
- WASHC3 (WASH complex subunit 3)
- WDR7 (WD repeat domain 7)
- WNT7A (Wnt family member 7A)
- WSB1 (WD repeat and SOCS box containing 1)
- XK (X-linked Kx blood group antigen, Kell and VPS13A binding protein)
- YRDC (yrdC N6-threonylcarbamoyltransferase domain containing)
- ZBTB24 (zinc finger and BTB domain containing 24)
- ZFAND5 (zinc finger AN1-type containing 5)
- ZNF407 (zinc finger protein 407)
- ZNF821 (zinc finger protein 821)
- ZNF83 (zinc finger protein 83)

Down-regulated or lower (151):
FXYD5, DDX3X, EGFR, GNA11, EED, ALX3, TCERG1, GOLPH3L, BLK, CTRL, ARHGAP25, CREBL2, CCL13, ASPN, CEP135, CAPZB, ADM, ABCF1, MELK, BABAM2, TP53BP1, CYP2A7, ESPL1, AMACR, COPS7A,
HDGFL3, NUS1P3, DNM1, DNAJA3, CLP1, CYLD, TWF2, CRLF2, ABCA5, ARIH2, YJU2, LYRM1, PVRIG, PRKCQ, BTBD7, JADE2, PTK2B, CARMIL1, FTCD, ABLIM1, ARL4D, GNPDA1, NOSIP, GP2, CD7,
CALML5, DYNC2LI1, CROCC, NOP16, A1CF, AQP1, COL8A1, MYL9, BCAT2, TIMP2, PHGDH, ABCA2, ESS2, ABCA6, CYP1A1, DNAJC2, EIF2D, DDX19A, CLEC4M, ASGR2, CCL18, NMT1, CD28, CYP4A11, ATXN3L,
SORBS3, STAT5B, HEG1, AIMP2, CREB3L1, EXOC3, SH3BP5, BTC, JMJD6, CIB2, SLC25A14, CASP3, PSPH, RHOV, IGHM, HPRT1, MAPKAPK2, ITM2B, ARID5B, AP4E1, CEACAM5, ADAM23, HROB, GET1, ARL3,
EML3, CCHCR1, AQP4, CHI3L1, CDC25B, AMDHD2, ELF5, ATXN7L1, FBXL12, MNAT1, CIAO3, ICAM1, BRD4, C9, COL9A2, NNT, BCAT1, HSPH1, CCN2, KLHL21, CELF2, AICDA, PSMC6, GATA3, AOX1,
GBX2, CDC34, CST1, GADD45A, CHMP6, CYP4B1, CD84, AP3S2, ZNF586, CHIC2, BNIP3L, CEP83, KHDC4, CREBBP, RECK, APOC4, ADAMTS2, HTR3B, NALF2, CCDC25, EPHB1, CAMK1G, CCND3, DHRS2, DAXX,
CALM1
